FBXO32
Homo sapiens, Harmonizome dataset LINCS L1000 CMAP CRISPR Knockout Consensus Signatures

F-box protein 32. This gene encodes a member of the F-box protein family which is characterized by an approximately 40 amino acid motif, the F-box. The F-box proteins constitute one of the four subunits of the ubiquitin protein ligase complex called SCFs (SKP1-cullin-F-box), which function in phosphorylation-dependent ubiquitination. The F-box proteins are divided into 3 classes: Fbws containing WD-40 domains, Fbls containing leucine-rich repeats, and Fbxs containing either different protein-protein interaction modules or no recognizable motifs. The protein encoded by this gene belongs to the Fbxs class and contains an F-box domain. This protein is highly expressed during muscle atrophy, whereas mice deficient in this gene were found to be resistant to atrophy. This protein is thus a potential drug target for the treatment of muscle atrophy. Alternative splicing results in multiple transcript variants encoding different isoforms. [provided by RefSeq, Jun 2011] (NCBI Entrez Gene Database, 114907)

Link: https://ncbi.nlm.nih.gov/gene/114907
Set type: gene perturbation
Association: gene-gene associations by differential expression of gene A following perturbation of gene B
Measurement: gene expression by L1000 assay

Increased expression (247):
HOXC6, PCNA, VCAM1, S100A8, CXCL8, LYZ, HOXC10, JCHAIN, GNG11, SLC25A13, AGR2, MCAM, OLFM4, TFPI2, TOB1, CXCL5, S100P, SLC12A2, CRYAB, NRN1, AKAP12, CSTA, CXCL1, ATF3, RNF167,
SOX9, TCEAL9, LTB, IL7R, GTPBP8, CYTL1, COL6A2, SLC25A46, CHI3L2, REG1A, PDZK1IP1, HK2, PLK2, ASNS, BIRC3, STC1, ZBTB18, NTRK2, NMU, RETREG1, PTK2, TFF1, PLCB4, APOLD1, TGFBI,
NUSAP1, ADIRF, MMP7, TOB2, HPRT1, PRKACB, LCN2, FOSB, GPNMB, SLC3A1, COMP, ATP1B3, CRISP3, TPSAB1, AKAP8, DUSP5, DUOX2, MMP9, PLOD2, PRKAR2B, ZBTB10, PI3, BTG1, APMAP, GNA11,
CCL20, CRIP1, PLS3, CST7, C1R, TYMS, CDKN1A, CYFIP2, SLC2A3, VTCN1, MTA1, TPD52, BRD2, MITF, MGP, SPON2, CADM1, MAGEA3, PDP1, TMEM45A, SGK1, TFF3, ACKR1, CKS2, S100A7,
HSPB8, BEX3, TNFAIP6, LIMA1, ID1, GPM6B, ASPN, CEBPG, OLFML2B, KLF5, PDE4D, COL6A1, PJA1, COL9A3, HNRNPA0, RGS3, S100A2, BMP2, DSTN, IMPA1, TRIB3, CD79A, GZMK, SNX7, SPRY2,
PCSK5, JUNB, SHOX2, KAZN, BIK, HLA-DQA1, SOCS2, GALNT7, JUND, FXYD2, PDGFD, MAF, TSPO, RELB, MGAM, DDR2, SLC7A5, TM9SF3, AMOTL2, COL14A1, ADRB2, TBC1D31, CXCL6, DCLK1, TARP,
COL15A1, RHOB, DCT, HMGCS2, MAP4K4, PMM2, PPM1H, PWP1, PMP22, RBM15, SORBS2, DDIT3, KLRK1, CTSW, IL32, PXDC1, HES1, CHAC1, GABARAPL1, CTSK, SOD2, COXFA4L2, ARID4B, PDE10A, CYCS,
CDKN2AIP, LGALS2, PLBD1, COXFA4, CITED2, IPO13, IFT20, KRT13, LEF1, CD6, RRS1, TM4SF20, KRT19, MLF1, CXCL12, MID1, RUNX3, IGFBP5, RPS6KA5, PDLIM4, BICC1, CLEC2B, SNAI2, SERINC5, KRT17,
HIRA, MMP11, SAT1, MMD, TRAM1, UTP14A, KIF20A, TSC22D2, GZMA, RGS5, TPK1, DYRK2, NKG7, JAG1, CCN3, LCK, GSN, SUN2, SEPHS2, PFN1, PDK4, PRKAA1, KLHL24, H2AC8, PLAAT3,
WTAP, HMOX1, PIP, FADS3, GCH1, KCNAB1, ZDHHC13, CLDN1, RAP2A, GLA, CRY1, NNMT, KRT10, RELN, MEOX1, HLA-DMB, FGFR1, ERBB2, PTGER4, POU2AF1, GAREM1, STC2

Decreased expression (250):
OXTR, PODXL, IFIT1, OAS1, SFTPC, SFTPA2, ANOS1, SFTPD, SFTPB, C14orf132, LAMP3, MBOAT7, HOPX, PDZD2, CLIC5, LMO3, OAS3, BST2, PDGFC, UBE2L6, IFITM3, TIMP3, LPCAT1, TFPI, SPON1,
ASCL1, DMD, SERPINA5, NACC2, MEIS1, RAMP1, LYPD1, NPR3, MATN2, KCTD12, AQP4, RGCC, SLC15A2, MSLN, XIC, CDC42EP3, OAS2, SORL1, IFIT3, TNNT1, HNMT, TBX2, NEBL, SYT17, PTGIS,
GNAS, ANXA6, MEIS2, PLAT, SLC47A1, PAPSS2, IFI16, USP6NL, ACOX2, MX1, C4BPA, EXT1, IFI44, NELL1, FBP1, LTA4H, RET, TCTA, PRMT1, ZW10, MN1, ME1, ARID4A, ATP2A2, ELK3,
CDA, FAXDC2, PCSK1N, DIPK1A, NT5E, DYNLT1, ABHD2, PID1, CD59, CRYBG1, OXA1L, MUC16, SIRT3, ANXA3, XAF1, IFITM2, MYH10, PIGP, RSAD2, CHST15, RIMBP2, ADAR, NEFH, VSNL1, XPO7,
MBOAT2, MLEC, OLR1, PMP2, SCGB1A1, TCF21, MRPL17, GDI2, TMEM255A, SRPX, UBE2E1, WNK1, TP53I3, SLAMF1, CXCL11, SAMSN1, HMBS, NKX2-1, SLC1A1, LAMB3, PON1, BBOX1, IL1RAP, DDX60, MOXD1,
RNH1, CD164, IFI27, NEK7, PIP5K1B, LTBP2, SOX11, EGR2, FXYD6, SLC6A14, MACF1, PARD3, CREB3L2, SLC35E2B, WLS, OAZ2, PBX3, PBX1, PHF11, GPRC5A, PLK1, RPRD1A, SERPINA3, NDUFAF3, ANPEP,
DDX11, ATP2B4, MT1E, MSMO1, MREG, DPYD, ITPRID2, PAH, MBD2, ADAM19, HSP90B2P, ADIPOR1, VRK3, CDC20, CAD, PUDP, PON3, POSTN, SMARCA1, SNX1, ISG15, DAPK1, SNX17, TRAPPC12, GPATCH8,
IFI44L, CPB2, B4GALT5, ANKS1B, RGS4, PSMD10, MALL, DHRS9, SON, MPZL2, SP100, ZNF516, AHNAK2, TRIM22, PLPP3, IDH1, NCF2, CIT, TREM1, ESR1, ZNF185, DCUN1D4, PRDX6, ZBED1, TNNC1,
GPC3, ASF1A, HNRNPH3, RBBP8, ASF1B, IFIH1, NDNF, GATD3, STON1, CCNA2, HAL, EGR3, ITGB2, MST1, KIF14, XK, NCAPG2, FOLR1, SLC25A6, CLEC7A, IFIT5, GBP2, HERC5, RANBP9, RAB4A,
CCT5, TPGS2, OBSL1, HSD17B6, SNHG14, SERPIND1, COL4A3, ST6GAL1, NOTCH2, FAM114A1, FMO2, LRRC20, AREG, PELI1, BUB1B, DST, SMC1A, PITRM1, DRAM1, RAB11A, CFHR4, ARMCX2, UXS1, GBP1, FLRT3
